Organism: Homo sapiens
Source: Harmonizome dataset LINCS L1000 CMAP Chemical Perturbation Consensus Signatures
Set type: small molecule perturbation
Association: gene-small molecule associations by differential expression of gene following small molecule perturbation
Measurement: gene expression by L1000 assay

Increased expression (251):
HSP90B2P ITGB5 STK25 CBR1 CCR1 TPD52 CAPN10 CD14 DCT PEX1 SV2B UBL3 NSUN5 PMEL SSB ENTPD1 CENPF MAFB SLC7A7 GPR37 SEPTIN2 SDCBP SUN1 STX1A KATNIP
IFT88 SF3B1 MS4A6A RPGR NAMPT TTN TPX2 TFAP2A SLC29A2 FSTL1 CD163 PPFIA2 NAXD PILRA CCP110 IMMT SLC6A1 ZBED4 APOBEC1 CEP55 ETS2 BASP1 BMX PRDM13 DOCK9
SERHL2 ARHGEF5 HMGB1 TBC1D1 PICALM MTMR11 AKAP9 SLC6A15 BMPR2 SHTN1 BDH1 ACTR3B NFE2L3 LMO3 RAI14 PRELID3B NSUN5P1 RIPK4 LPP PTMA SRGN FAM184A EVI2A SPANXD ZC3H7A
PTEN SUPT20H PDLIM3 NDUFA10 TYR TMCO6 COBL TNFSF10 APBB3 COPS5 TBC1D12 NUP62 ZNF33B PALLD PPP1R7 FARP2 MGP SOX10 UBXN4 SERPINB8 SLC45A2 GSTM1 FAF1 RNF185 MMP11
AKAP11 CD2AP KRT81 CSNK1A1 ELOVL2 NAGA OMG DYNC2H1 CUL3 CTAGE9 MELK KCNIP1 MYOC ADAM20 CRYL1 U2SURP AGAP1 NINL GPSM3 CNOT6 PASK THAP4 PDS5B CAMKV ZFAND1
PRKG2 NIPBL PLCB4 MLANA NELL1 PMPCB NDUFA5 NXF2 RFC3 RPS6KA5 MFF GABRA1 CPVL CCNO DDX18 TTLL4 CYP2D7 CD1D APOE SFRP1 GABRA4 MICU2 MBNL2 SLC11A1 SLC16A6
APBA2 STXBP6 CRH CFAP74 TPM1 AKT3 PAQR6 XAF1 FN1 COTL1 SCLY ASPM VPS13A PTPRC ANKMY1 SH2D1A CD86 ABHD11 FMR1 NQO2 PRCP ESD SENP6 CBFA2T2 PMM1
NLRP2 SLC41A3 KCNA3 EFHD1 USPL1 GABRB1 DNAH6 RNASE6 MCUB SGSM3 POMT1 AIF1 PARD3 MAGEC1 ZNF277 PLA1A THUMPD1 PDS5A SYMPK RB1 CASP1 PCLO NDUFS1 C2CD2L INA
ACSL3 PCNP GDF9 IFNA21 ICOS RBFOX2 ITGB1 RANBP2 TECTA JMJD1C DNAAF5 GM2A KIF5C DDX50 ELF1 HES1 CLDN4 PPWD1 ABTB2 GIGYF2 SEC24B PILRB PAQR4 NCKAP1L GLYR1
MTPAP IK RMND5A ZFAND3 ENO3 GLUD1 CAMK2B PIGB ACTG2 NEAT1 NR0B1 ALDH1L1 COPS8 DSG2 ZC3H13 N4BP2L2 MTMR6 TBC1D4 ATAT1 FCGR2A CLIC4 PSMD14 EIF3H ZNF638 UBXN2B
EPS15

Decreased expression (336):
IL3RA, LAMA3, TBXA2R, MAPK13, PLCXD1, AIPL1, KCNK10, MAP1LC3C, BDKRB1, CD177, ZNF132, PIWIL2, PJA1, MAP2K5, SHB, TRH, INSL5, CRYGB, PKD1L1-AS1, CCL2, GP5, BAG5, SLC30A10, FLT3, STAP2,
DENND2D, PLA2G1B, TPH1, ABHD14A, KRT12, AKIRIN1, AQP8, SLCO4C1, SLC2A1, RNF125, CBFA2T3, CELA2B, MS4A12, DDX52, UTS2, CPB1, BEND5, TLK2, C11orf21, HUNK, CCNJL, ANKRD53, PNMT, USP46, ADAMTSL2,
PSPH, GDAP2, PKNOX1, RDH5, SERPINB13, OR3A2, TPSAB1, SART3, TNFSF14, LYRM1, ZNF362, SLC6A11, CA4, RUNX1, OR2B2, EPO, TRO, INKA2, SYNE3, TNFRSF13B, MROH7, BPNT1, POU3F4, TBX4, TDRD1,
CYP17A1, ZNF506, BRINP2, VPS4A, TRMT61A, ZSCAN9, TTLL5, DMRT1, RGL1, ADGRF1, POGLUT1, DHRS7B, METTL2B, KRT3, OPA3, PLLP, FLAD1, MYLK3, CLN8, SPAG7, MAGEB3, PDCL, PDGFD, ASPSCR1, IFNAR2,
NME8, C1orf56, TRIM58, CELA2A, EPCAM, DRAM1, KCNK2, CASS4, MMP28, CRACDL, LY6G6C, VEGFC, IL26, ZNF157, FGF3, RNF17, PTHLH, ZG16, NGF, TSLIG3A, ZBTB44, USB1, CRHR1, KNL1, ZNF79,
VSIG10, NDUFAF5, RFWD3, DCAF13, DPM3, STXBP2, ACIN1, CDH22, TNS1, IMPG1, ZNF639, MSH4, TMEM165, HERC3, KLK1, ATG101, USP5, CCDC28B, PPP1R12B, ZBED2, SMIM2, PLSCR2, HDAC4, KCNK3, NFE2,
SLC35F5, WDR76, SFPQ, DPT, SEMA6B, POLH, SLC1A5, EVA1B, ELF4, CCDC71, AOC3, MFAP4, KRT9, FBXO22, PTBP1, EFNB1, XIAP, HIF1AN, JAM2, GYPE, GCNT4, ZNF410, MTERF3, HOXD11, CYP2W1,
ZNF197, LAMA2, TMC7, MNMIP1, PDCD2, CNGA1, MCF2L2, CRYBB1, RBMXL2, JUN, ATP8B3, VPS9D1, CDH9, C7, CERS6, CLCN5, TBP, PLAAT2, CES1P1, PRF1, PPP2R2B, EBF2, GRIK4, LINC01565, HOXC5,
POLD2, SLC61A1, CSF3, PGK2, LRRC36, PHTF1, HERC4, MASP1, PNLIPRP2, TBKBP1, FABP3, SAA3P, TAS2R9, PIH1D1, STON1, ANXA9, MMRN2, INSL3, USP22, EXOSC1, SVEP1, DAD1, TXK, EXOSC7, RNF24,
CXCR3, CDK12, TMEM115, FGF20, ADH1B, GJA8, MYO7B, DNAJC16, GFM1, DHFRP3, HARS1, C3orf52, STIP1, TEC, DIRAS3, GP2, ZNF493, PCOLCE, CSN2, UPK3B, DIABLO, SLC15A2, ALOX12B, TNN, UST,
KCTD17, HEG1, NCR1, LEP, ABHD18, PCYOX1, ETV7, ACSL5, TUBA3D, LSM2, ABHD5, LARP6, ZBTB3, MUC1, VPS50, KITLG, GATC, TOP3A, CHRNB4, COPS3, SRSF4, RBPJL, TBC1D2B, SLC16A8, BORCS6,
DMTN, DDX4, RS1, MPDU1, CT62, S1PR2, CYLC2, TGFBR3, EIF5A2, MEOX1, LUZP1, TAS2R16, YOD1, PEX12, BEGAIN, EXD3, NAT1, DHRS3, SFRP5, ETV3, CRYBA4, ASIC4, POLR3B, CIDEA, EXT2,
BRDT, PRSS1, IRGC, SMPD1, GOSR1, TAF13, ERO1B, PSORS1C1, SOCS5, PDE6B, BCORL1, TOE1, SPIB, WFDC8, ST7L, VGLL3, UXS1, SHCBP1L, PYY, PRTN3, CMA1, DCXR, TNXB, DDOST, NOVA2,
OR2H2, EXO5, UNC13A, GLRX5, CEP295, RABIF, ATPAF2, TGM1, CELP, ADAMTS2, PBX2P1

Set: BRD-K22093396
